Organism: Homo sapiens
Source: Harmonizome dataset Tahoe Therapeutics Tahoe 100M Perturbation Atlas
Set type: drug perturbation
Association: gene-drug perturbation associations by differential expression of gene following drug perturbation
Measurement: gene expression by RNA-seq

Increased expression (100):
- KCNMA1 (potassium calcium-activated channel subfamily M alpha 1)
- AKAP12 (A-kinase anchoring protein 12)
- SLC35F3 (solute carrier family 35 member F3)
- DST (dystonin)
- THSD4 (thrombospondin type 1 domain containing 4)
- KCNQ5 (potassium voltage-gated channel subfamily Q member 5)
- EIF4G3 (eukaryotic translation initiation factor 4 gamma 3)
- ZFAND3 (zinc finger AN1-type containing 3)
- VCL (vinculin)
- SAMD4A (sterile alpha motif domain containing 4A)
- ATP13A3 (ATPase 13A3)
- MAP1B (microtubule associated protein 1B)
- SAMD4B (sterile alpha motif domain containing 4B)
- PRKDC (protein kinase, DNA-activated, catalytic subunit)
- IMMP2L (inner mitochondrial membrane peptidase subunit 2)
- PTK2 (protein tyrosine kinase 2)
- ASPH (aspartate beta-hydroxylase)
- ASAP1 (ArfGAP with SH3 domain, ankyrin repeat and PH domain 1)
- NUP98 (nucleoporin 98 and 96 precursor)
- FNIP1 (folliculin interacting protein 1)
- GARS1 (glycyl-tRNA synthetase 1)
- FRMD5 (FERM domain containing 5)
- HUWE1 (HECT, UBA and WWE domain containing E3 ubiquitin protein ligase 1)
- MACF1 (microtubule actin crosslinking factor 1)
- AGAP1 (ArfGAP with GTPase domain, ankyrin repeat and PH domain 1)
- LRBA (LPS responsive beige-like anchor protein)
- UAP1 (UDP-N-acetylglucosamine pyrophosphorylase 1)
- MYH9 (myosin heavy chain 9)
- SMG1 (SMG1 nonsense mediated mRNA decay associated PI3K related kinase)
- EIF4G1 (eukaryotic translation initiation factor 4 gamma 1)
- BIRC6 (baculoviral IAP repeat containing 6)
- ZSWIM6 (zinc finger SWIM-type containing 6)
- LRPPRC (leucine rich pentatricopeptide repeat containing)
- COG5 (component of oligomeric golgi complex 5)
- FNDC3B (fibronectin type III domain containing 3B)
- CMIP (c-Maf inducing protein)
- EIF4G2 (eukaryotic translation initiation factor 4 gamma 2)
- SUPT5H (SPT5 homolog, DSIF elongation factor subunit)
- HSPA5 (heat shock protein family A (Hsp70) member 5)
- HSPA8 (heat shock protein family A (Hsp70) member 8)
- OGT (O-linked N-acetylglucosamine (GlcNAc) transferase)
- HSP90AB1 (heat shock protein 90 alpha family class B member 1)
- ARHGAP32 (Rho GTPase activating protein 32)
- USP34 (ubiquitin specific peptidase 34)
- HSPA9 (heat shock protein family A (Hsp70) member 9)
- SIK3 (SIK family kinase 3)
- GBE1 (1,4-alpha-glucan branching enzyme 1)
- EEF2 (eukaryotic translation elongation factor 2)
- MTHFD1L (methylenetetrahydrofolate dehydrogenase (NADP+ dependent) 1 like)
- CARD18 (caspase recruitment domain family member 18)
- PLOD2 (procollagen-lysine,2-oxoglutarate 5-dioxygenase 2)
- EXT1 (exostosin glycosyltransferase 1)
- ATXN1 (ataxin 1)
- PRKCE (protein kinase C epsilon)
- IGF2BP3 (insulin like growth factor 2 mRNA binding protein 3)
- HMGA2 (high mobility group AT-hook 2)
- VTI1A (vesicle transport through interaction with t-SNAREs 1A)
- FAF1 (Fas associated factor 1)
- SLC7A11 (solute carrier family 7 member 11)
- ERRFI1 (ERBB receptor feedback inhibitor 1)
- WDR43 (WD repeat domain 43)
- NPAS2 (neuronal PAS domain protein 2)
- ITGA2 (integrin subunit alpha 2)
- JMJD1C (jumonji domain containing 1C)
- INTS6 (integrator complex subunit 6)
- TRIP12 (thyroid hormone receptor interactor 12)
- NF1 (neurofibromin 1)
- TRIO (trio Rho guanine nucleotide exchange factor)
- EHBP1 (EH domain binding protein 1)
- SIPA1L1 (signal induced proliferation associated 1 like 1)
- SEPTIN10 (septin 10)
- EGFR (epidermal growth factor receptor)
- APBB2 (amyloid beta precursor protein binding family B member 2)
- PLEC (plectin)
- DOCK1 (dedicator of cytokinesis 1)
- BTAF1 (B-TFIID TATA-box binding protein associated factor 1)
- PPP6R3 (protein phosphatase 6 regulatory subunit 3)
- XRCC5 (X-ray repair cross complementing 5)
- UBE2E2 (ubiquitin conjugating enzyme E2 E2)
- CTNNA1 (catenin alpha 1)
- ZEB1 (zinc finger E-box binding homeobox 1)
- EEF1A1 (eukaryotic translation elongation factor 1 alpha 1)
- EIF3A (eukaryotic translation initiation factor 3 subunit A)
- ANO6 (anoctamin 6)
- NCKAP1 (NCK associated protein 1)
- CDK13 (cyclin dependent kinase 13)
- ACAP2 (ArfGAP with coiled-coil, ankyrin repeat and PH domains 2)
- HNRNPU (heterogeneous nuclear ribonucleoprotein U)
- MDN1 (midasin AAA ATPase 1)
- SFPQ (splicing factor proline and glutamine rich)
- UPP1 (uridine phosphorylase 1)
- RPTOR (regulatory associated protein of MTOR complex 1)
- UBR4 (ubiquitin protein ligase E3 component n-recognin 4)
- MYO10 (myosin X)
- CDC42BPA (CDC42 binding protein kinase alpha)
- SND1 (staphylococcal nuclease and tudor domain containing 1)
- ASCC3 (activating signal cointegrator 1 complex subunit 3)
- SRRM2 (serine/arginine repetitive matrix 2)
- NUP58 (nucleoporin 58)
- RAPGEF6 (Rap guanine nucleotide exchange factor 6)

Decreased expression (100):
VIM RPS16 GAPDH PTMA TMSB10 SERPINE1 CD44 MT2A RPL35A S100A6 RPLP2 RPLP1 FTL RPLP0 TM4SF1 NUCKS1 RPS3 RPS8 RPS25 YBX1 ACTG1 RPS6 RPL12 RPL36A RPS24
B2M SCD TPT1 ACTN4 S100A10 NAP1L1 RPL28 EIF1 TBC1D8 RPS19 KMT2A UBC RPS5 RPS13 RPS23 RPL37A RPL11 WWTR1 IFITM3 ANXA2 ZFP36 RPS27A LGALS1 RPS21 CTSD
RPS12 OGA RTN4 RB1CC1 HMGA1 RPL31 KLF6 SEMA4B TMEM123 WASF2 EIF3K UQCRB FOSL1 RPS14 COXFA4L3 RPL8 PFN1 SEPTIN7 RPL34 RAP1B GNAS RPL27A ARL6IP1 SERF2 CDK19
HLA-B RPL36 PNISR SBF2 GPRC5A HSP90B1 SPATS2L PERP ANGPTL4 RPL38 AFAP1 ELF2 MYL12A UGCG TAX1BP1 RPS29 VDAC1 RPL9 ITGAV RPL26 SLC38A2 LMNA PNRC1 CBX3 POLR2L

Gene list: c-Kit-IN-1_PANC-1
c-Kit-IN-1 perturbation in PANC-1 cell line (Tahoe Therapeutics)
